BRD-K89932793
Homo sapiens, Harmonizome dataset LINCS L1000 CMAP Chemical Perturbation Consensus Signatures

Set type: small molecule perturbation
Association: gene-small molecule associations by differential expression of gene following small molecule perturbation
Measurement: gene expression by L1000 assay

Increased expression (248):
MICALL2, PLP2, STX4, TRADD, PEX11A, MGST2, SLC25A1, ADAT1, AKT1, FRMD4A, PDK4, DIO2, CTPS2, ASTN1, LGALS9, TCIRG1, ACADS, MT3, SLCO1C1, SDHA, BIRC3, CFAP44, FAT1, EIF4A1, PIERCE1,
DNMT1, SLC39A1, SYNGR2, CENPX, GPD2, SNX13, PHKA1, TSGA10, IFT56, EMP2, PAFAH2, FABP7, CIB1, CFAP410, MLYCD, SDHAP1, BCO1, RNFT2, SNF8, BTD, ADCY6, SEMA5A, CRAT, CSNK1D, KRT33B,
PHEX, ADTRP, CD1B, TTC12, SIVA1, CD63, TXNRD3, OAZ2, TRAF3IP2, ARNT2, PDK3, LYZ, NAGA, TMED3, SMPD2, FLVCR2, POM121L9P, CIB2, CCL2, MCM9, SORCS3, QKI, CFAP45, SFMBT1, LAMA1,
EGLN3, TAF15, MTMR12, P2RX4, ADCY2, MECR, MARCHF6, FGF2, RANBP17, DTNA, IL17RC, KLHL22, ATP6V0D1, ATP6V1F, CD1E, PSMB10, CCNO, CBY1, VCX2, FUS, PMP2, ATP1B2, MEP1B, CHMP1A, SUSD5,
NCOA4, HEXA, BBS4, KLRB1, SAP30BP, G6PD, FPR3, TPK1, NQO1, TMEM255A, ABCG2, CD209, KYNU, NBEA, LIMCH1, ACSF2, CCDC170, DNAI4, CDK16, KIAA0753, TUBAL3, CAMK1, OMG, NKX2-5, CDKN2C,
NRG2, ITPR2, MKS1, BAIAP3, BLVRB, DHX58, VWA5A, ACADVL, CACNA1I, FCGBP, KIF13A, MTG1, IFT122, DNAI7, BDNF, TPD52L1, AMDHD2, UQCRC1, CRIP1, PEX16, PPARD, CCDC33, RPGRIP1L, CYB561D2, PLD1,
RIBC2, IPO8, TLX1, CDK3, ASB4, CST6, CYSLTR2, ADGRL3, LRRC23, ADGRB2, ETF1, PLCG1, H3-3B, GSTT2, BRWD1, TXLNG, GPR143, BTRC, BEGAIN, HLA-DMA, EFNA4, CASQ1, IKBKE, PIR, TTLL3,
FBXL8, COX6A2, WIF1, SULT1A1, ARF5, C1QA, GATD3, RENBP, SLC16A6, PIP5K1A, LTF, LINC01587, CTSA, PRKCZ, FBXL15, PRMT7, SLC22A5, MIR9-1HG, ZSCAN5A, UBE2D4, CLN3, TNKS2, NAE1, PTPRF, ZMYND10,
KCNA4, FAM114A1, TRPM8, PDCD6, CS, TIMP4, DNAH9, ZAP70, POGLUT1, ZNF134, BCKDK, IRF5, AGBL2, ABCB7, HLA-DRB6, MIA, RND2, LINC01565, GFAP, GPRC5B, ZFP2, CDK20, EDN3, GOLGA2P5, MANBA,
ADORA3, CHI3L2, CORO1C, CD247, ORC3, GPS1, WDR25, SULT1A2, TK1, INSL4, AP1B1, ZSCAN2, PACRG, DHRS11, PGD, TGFA, SERPINB6, TBX10, HHLA2, OCM2, USP18, MYO1A, CT55

Decreased expression (230):
CRHBP RNF44 BHMT2 SPIN1 COL5A1 NRG1 CALB1 CYP2C9 APOF PLG F9 DEFB1 AFM TTR SLC17A9 TASL LUM SOCS2 DPYS CRP PTGIS FAM30A C9 SERPINC1 ACAA2
CETN3 F12 KHDRBS2 C8A EPYC APCS DUSP7 RGS14 SLC10A1 HAO1 ZNF24 PNOC SLC22A1 PAH PCDH17 DRD1 HTR2C ADGRL2 BHMT HAO2 NHLH2 FNBP1 MBL2 GLYAT ZBTB18
SMYD3 C11orf24 CREB3L1 TNFRSF17 SLC38A4 ITGA4 APOA2 PTPRD HSD17B6 COL3A1 ALDH8A1 SLC35E2B CDC42EP3 GCNT1 GPX2 LRRC32 PCBP1 ARID3A ST18 LDB2 TDO2 KCNJ1 CALCA C5 GMEB2
MASP2 PPID RGN ELOVL6 HYAL1 GPX7 MN1 FGL1 NOTCH1 KNG1 F2RL1 CDYL CMKLR2 THY1 AGXT SUCLG1 STRN3 RPAP1 FAT4 MYH11 HNRNPA3 MCFD2 PPP1R16B ANGPTL3 PRG4
EHD3 RBM8A NPHS2 SLC12A8 SPON1 CYP4A11 WT1 MKKS COL5A2 SERPINA10 ALB MAT1A CFHR4 EHHADH MZB1 SLC38A2 CDH11 F11 HPD ATP11B TUT4 SH3PXD2A ERC1 ARID3B ADAMTS2
ASPN MEST SHISAL1 DUSP11 SLCO1B1 CALD1 LRRC8D SERPINH1 SLC43A1 PRPF38B FABP1 C9orf78 RC3H2 C8B HPN CCL11 NR1I3 GAS1 KRT6A KDM8 DCN ZNF146 AOX1 SARS1 HPR
CPN1 TAT KCNA5 ROCK1 FTCD AHSG CLDN16 CORO2B VTN KRT16 NID1 PAFAH1B1 F2 KMT5B PRMT2IP ANKRD27 SERPINA4 SERPING1 RECK ADGRA2 SUGP2 FAIM LDAH PRSS1 DHFR
SYNGR1 CRISPLD2 F13B SEL1L CPN2 GUCY1B1 SNAI2 MPHOSPH10 IRAK3 DNAJC13 UPB1 EXTL3 THBS2 PEX5L ARG1 G6PC1 PLXNC1 CBR4 GLS2 GLDC CYP2A6 PHACTR1 SMTN PTGFR MBOAT2
CSNK1G3 ADH1B CES1 AKR1D1 TUBA4A P2RX1 CSNK1G1 TBL1Y BAAT KCND3 C7 UGT2B4 FBXL14 HGF COL16A1 KIF21B RAP1A CD248 PHF20 CACNA2D3 PCMT1 CCDC88C C2 CEP192 KCNAB2
TRIB2 ORM1 LPAR2 ENC1 CELP
